MRGPRF knockdown 96h A549
Homo sapiens, Enrichr library L1000 Kinase and GPCR Perturbations

Set type: genes differentially expressed after knockdown, knockout, mutation or overexpression of the named gene
Resource: https://clue.io/

Up-regulated or higher (300):
ACADL, ACTMAP, ACTN3, ADAM11, ADAM3A, ADAMTS7, ADCY1, ADCY2, ADCYAP1, ADRA1A, ALX3, ANGPTL4, ANK2, AR, ARL3, ARSD, ATP1A3, ATP1B2, ATPAF2, AVPR1A, B3GALT1, BAIAP3, BBOX1, BMP8B, BRINP1,
BRME1, BRSK2, C19orf73, C1orf50, CABP2, CABP5, CADM3, CBFA2T3, CBX2, CCL27, CCZ1, CD101, CD2BP2, CD300A, CDADC1, CDHR1, CDHR5, CDX1, CEACAM21, CEBPE, CEP295, CHAD, CHRNA4, CLDN9, CLSPN,
CNGB1, CNOT2, COQ8B, CORO2B, CPLANE2, CPT2, CRACDL, CRHR1, CROCCP3, CRYBB1, CRYBB2, CSRNP3, CTAGE11P, CXCL11, CXCR1, CYLD, CYP2C19, DDO, DDR1-DT, DENND1C, DNAH6, DNAH9, DNAJB5, DNAJC17, DRD3,
DYRK2, EDA, EFHC2, EPB42, EPCIP, ESRRB, EVPL, EWSR1, FAM110B, FAM131B, FAM182A, FAM186A, FAM215A, FAM76A, FBXW4, FBXW4P1, FCN3, FLJ20712, FLJ21369, FN3K, FOXE3, FRMD1, FRMPD1, FRYL, GABRB2,
GAL, GCK, GFM1, GH2, GHRHR, GMEB1, GMFB, GNA15, GNB1L, GNL3LP1, GNRH1, GPR32, GRIA4, GRID2, GRIK1, GRIP1, GTPBP1, H4C1, H4C13, H4C7, HAP1, HCAR3, HCFC2, HHLA1, HIGD1B,
HNF4A, HOXD12, HRH4, HS6ST1, IFNB1, IFT27, IL1A, IL25, IL9R, IVD, JAK3, JMJD4, JPH2, KANK1, KCNB2, KCND2, KCNG2, KCNJ16, KCNQ4, KHDC4, KIAA1654, KIF24, KIF25-AS1, KIF3B, KIFAP3,
KIR2DL4, KIR2DS2, KIR2DS3, KIR3DL1, KISS1, KLF1, KLHL1, KPLCE, KRT31, KRT37, LLPH, LOC220077, LONP2, LRIT1, LRP1B, LRRC40, LRRN2, MAB21L1, MAMLD1, MAP2K7, MAPK4, MAPK8IP3, MC3R, MCCC2, MGC12488,
MIER2, MINDY2, MIR622, MKRN7P, MT3, MTMR10, MTRF1L, MYH6, MYL4, MYO15A, MYO1C, MYO3A, NABP1, NDOR1, NDUFB8, NDUFS7, NEB, NEIL1, NEK11, NOS1, NOVA2, NPAP1, NPAS1, NPHS1, NPRL2,
NR2E3, NRXN2, NTN3, NXPE4, OFD1, OR10H2, OR1D2, OR1E1, OR2F1, OR2J2, OR3A2, OR7C1, OSGIN1, P2RX6, PAX3, PAX4, PCNX1, PDX1, PGAP1, PGR, PIM1, PLXNB2, PNRC1, PPBPP2, PPP1R37,
PRAMEF10, PRDM1, PRDM11, PRKD1, PRKDC, PROP1, PRR5L, PSG2, PTPRB, PTPRN, PWP1, RAB40A, RAB7A, RAP1A, RASSF2, RBMXL2, RFX1, RHPN1-AS1, RO60, RSPH6A, RUNX1T1, RXFP3, S1PR5, SCARB1, SCRN1,
SHANK1, SIGLEC8, SLC2A4, SLC35D2, SLC4A3, SLC66A3, SLC8A2, SLITRK2, SNCB, SOX14, SOX15, SPART, SPSB3, SSTR3, SSTR5, TAS2R1, TAX1BP1, TBR1, TBX21, TCEA2, TEDAR, TEP1, TGFB2, THAP3, TLE2,
TNNI3K, TRAPPC6A, TRBV10-2, TREM1, TTC22, TTLL5, TWIST1, USP53, VGF, VPS50, VSX1, WARS1, WDR41, WNT2B, XCL1, XPNPEP1, ZBTB16, ZBTB7A, ZC3H7B, ZFHX2, ZFP37, ZIC3, ZMYM1, ZNF484, ZSCAN32

Down-regulated or lower (300):
SRRT, CBR4, DCTN5, DTYMK, SGPP1, RUNX2, KIF15, NIPSNAP1, FKSG49, RPS6KB1, COL7A1, SLC7A10, SNRNP25, BBLN, CHAF1A, DPY19L1, ELAVL2, LUC7L, EDEM1, CYREN, HNF1B, APBA1, CFAP74, NAA80, ZNF32,
CCNE1, RNF38, TOM1, ARPC5, H2AC14, COQ2, ZDHHC4, RBM12, COPZ1, SRSF3, G6PD, CREBL2, PART1, P4HA2, LAMB2, DGKZ, E2F6, KIF5A, CMPK1, PIGK, KYNU, HGC6.3, SFMBT1, KLC2, CDK5RAP2,
GNAI2, HOXC5, HOXB3, MTMR14, INPPL1, UBE2NL, HIKESHI, AAR2, COX7C, PPP1R2, TIA1, PRKAA2, XBP1, CLINT1, TMEM50A, HPSE2, PPIH, NAPG, DCC, RPS2, HAND1, GABARAPL3, ASF1B, CBLL1, WDR3,
UBA3, RPS23, CFL1, GGA2, TROAP, MAB21L4, NDUFAF3, RPS4X, STAT2, GTPBP3, TOR1AIP1, LAMB3, KIF14, DIAPH1, MATN1, LSM3, UXT, NR1H3, PEF1, CRYGB, URI1, CCDC177, C14orf132, PPP3CB, BORCS6,
M6PR, RPN2, HDAC4, BIRC5, COX6B1, SLC25A40, S100A3, HAUS5, IRF5, KIF18B, MNT, THADA, NUBP2, CD5L, DYNC1LI1, LMTK2, MAPRE3, HAAO, RNF8, GEMIN2, ANKFY1, PUF60, DNAJC9, MED8, PPIEL,
INPP5J, FUZ, FSTL4, VASH2, RPS6KA4, C5orf22, MBTPS2, NXPH4, DOCK10, ZSWIM1, ZC3H7A, TAF9, NAGA, ATP6V0B, C1orf216, SLC49A3, CLCNKB, VLDLR, PSMB6, C2orf42, PGK1, MTERF4, PGAM1, MSH6, SDC2,
SKAP2, THEM6, PRPS1, BIN3, EBP, SENP2, RANBP6, SPHK1, RPL30, CSF1R, RPS3, FAM174C, SV2B, NAXD, PROSER1, MFAP3, CCDC85C, PTBP1, POLR3F, DDB2, SLC9A5, CACTIN, RPL35, KAT5, CHST3,
RAF1, MRPL20, PPIA, PCNT, INPP5K, EMSY, PSPN, ARHGAP15, RPN1, SEC13, CYTH1, RPL39, DLG3, KIAA0586, POFUT1, ITGB5, CCDC22, PLXDC1, HLA-DMA, MAP4K2, CREB3, PIN4, DDX46, HR, ARHGEF2,
PCGF2, GOLGB1, MAP3K9, HOXC13, BTK, GCFC2, SLC35F6, SLC1A4, ARL8B, SHB, DDX54, MFN2, TADA3, MUC5B, NCAPG2, CLPB, CCT4, ALS2CL, TOP6BL, ARGLU1, U2SURP, NONO, CORO1C, CRY2, VSIG10,
CELSR3, CLPX, ASCC1, RALGAPB, FLNB, TOLLIP, RPS29, BTD, RPLP1, RAB14, NRBF2, LOC79999, DDX25, KATNB1, TIMELESS, TRAF3, P3H4, EDF1, GDE1, WRAP53, ATP5MC1, ACTR1A, C11orf58, RPS8, KDM4D,
TMEM109, AP1G2, MCM10, HAUS3, KCNAB2, DCUN1D2, PPWD1, UCP2, SRSF10, EEF1G, LRAT, TNFSF9, BORA, PIK3CB, PDE8A, REV1, MUC1, RANBP9, IGBP1, PRKRA, TRAV8-3, APEX2, NCAPH, VPS37B, SMARCD1,
PLSCR1, RNF126P1, NIF3L1, LLGL2, CARS1, DNASE1L1, SPDL1, DNAJB12, ARAP3, ZMAT4, DPM2, SOX4, SH2B1, TRIM14, MINAR1, ARID4B, QPCTL, SEPTIN6, RCE1, CTCF, RPSA, CDC6, RNF7, ABCB6, MKI67
